# LJP007 PC3 24H-DCC-2036-10

Organism: Homo sapiens
Source: Enrichr library LINCS L1000 Chem Pert
Set type: genes differentially expressed after treatment with a drug or compound
Resource: https://clue.io/

Up-regulated or higher (115):
PERP TWIST1 HLA-DMA ROBO1 CERS6 SCP2 HBD UCHL1 CLDN1 HEXB ABCG2 TMEM14B GPNMB BLVRB TMEM50B CEACAM8 RGS5 LDOC1 LSP1 TCF4 COL11A1 CXCL10 ELF1 VTCN1 FMO2
SCD5 CAMP VCAN PECR NTS DEFA4 SPARCL1 SCNN1A CD46 LYZ NLRP2 BBOF1 RNASE1 MAN1A1 GPM6B GADD45B TIMP3 PCBP2 CADM1 PTN RAB31 CXCL8 PON3 ADD3 PDE8B
LGALS3 PTHLH SLC6A8 C6orf62 CYBRD1 LCN2 PIP5K1B SCARB2 ESR1 PLBD1 TPGS2 AQP1 KCNJ16 ENTPD1 GNAI1 GPM6A PRAME FHL1 ZNF331 ISCA1 CTTN PLPPR4 CLU PDZK1 CTSB
MXRA5 CXCL14 PPA1 SERPINA5 SORBS3 MAOB REEP5 OLFM4 CANX LRRC17 SERPINA1 EGFL6 SELENOP PIK3R1 CD36 HSP90B1 MYLK EREG LAGE3 FLRT3 NMU IL6ST GSN BLNK TSPAN13
CD48 CFI PROS1 ARPP19 HBB APLP2 GAP43 TEX10 COL4A5 CXADR LAPTM4B XIST AHSP RBP1 LRRN3

Down-regulated or lower (70):
- ABCF3 (ATP binding cassette subfamily F member 3)
- ADORA2B (adenosine A2b receptor)
- ALCAM (activated leukocyte cell adhesion molecule)
- BAG3 (BAG cochaperone 3)
- BASP1 (brain abundant membrane attached signal protein 1)
- CANT1 (calcium activated nucleotidase 1)
- CDC25A (cell division cycle 25A)
- CDC25B (cell division cycle 25B)
- CDCA4 (cell division cycle associated 4)
- CEACAM5 (CEA cell adhesion molecule 5)
- CIT (citron rho-interacting serine/threonine kinase)
- COL13A1 (collagen type XIII alpha 1 chain)
- CRK (CRK proto-oncogene, adaptor protein)
- DDX3Y (DEAD-box helicase 3 Y-linked)
- DUSP4 (dual specificity phosphatase 4)
- FOSL1 (FOS like 1, AP-1 transcription factor subunit)
- FST (follistatin)
- FSTL1 (follistatin like 1)
- GAS1 (growth arrest specific 1)
- GDF15 (growth differentiation factor 15)
- HOXB7 (homeobox B7)
- HSPH1 (heat shock protein family H (Hsp110) member 1)
- IER2 (immediate early response 2)
- IGL (immunoglobulin lambda locus)
- KCNN4 (potassium calcium-activated channel subfamily N member 4)
- KIF20A (kinesin family member 20A)
- KRT15 (keratin 15)
- LDLR (low density lipoprotein receptor)
- LMNB1 (lamin B1)
- MALL (mal, T cell differentiation protein like)
- MAP4K4 (mitogen-activated protein kinase kinase kinase kinase 4)
- MKNK2 (MAPK interacting serine/threonine kinase 2)
- MUC5B (mucin 5B, oligomeric mucus/gel-forming)
- MYO10 (myosin X)
- NUP62 (nucleoporin 62)
- OBSL1 (obscurin like cytoskeletal adaptor 1)
- OXA1L (OXA1L mitochondrial inner membrane insertase)
- PAPSS2 (3'-phosphoadenosine 5'-phosphosulfate synthase 2)
- PHLDA2 (pleckstrin homology like domain family A member 2)
- PIK3R4 (phosphoinositide-3-kinase regulatory subunit 4)
- PNP (purine nucleoside phosphorylase)
- PODXL (podocalyxin like)
- PPARG (peroxisome proliferator activated receptor gamma)
- PTBP1 (polypyrimidine tract binding protein 1)
- PTGES (prostaglandin E synthase)
- RGS2 (regulator of G protein signaling 2)
- RIN2 (Ras and Rab interactor 2)
- RPS4Y1 (ribosomal protein S4 Y-linked 1)
- RPS6KA1 (ribosomal protein S6 kinase A1)
- RRP1B (ribosomal RNA processing 1B)
- RUNX1 (RUNX family transcription factor 1)
- S100A2 (S100 calcium binding protein A2)
- SKP2 (S-phase kinase associated protein 2)
- SLC16A3 (solute carrier family 16 member 3)
- SLC2A10 (solute carrier family 2 member 10)
- SLCO4A1 (solute carrier organic anion transporter family member 4A1)
- SMC4 (structural maintenance of chromosomes 4)
- SPINK1 (serine peptidase inhibitor Kazal type 1)
- STAR (steroidogenic acute regulatory protein)
- STX1A (syntaxin 1A)
- TBC1D4 (TBC1 domain family member 4)
- TFF1 (trefoil factor 1)
- TFF3 (trefoil factor 3)
- TIMM9 (translocase of inner mitochondrial membrane 9)
- TRAPPC3 (trafficking protein particle complex subunit 3)
- TSPAN8 (tetraspanin 8)
- TSPYL5 (TSPY like 5)
- TXLNA (taxilin alpha)
- USP22 (ubiquitin specific peptidase 22)
- YBX3 (Y-box binding protein 3)
